Gene list: Dexamethasone_LS 180
Species: Homo sapiens
Database: Harmonizome dataset Tahoe Therapeutics Tahoe 100M Perturbation Atlas
Description: Dexamethasone perturbation in LS 180 cell line (Tahoe Therapeutics)
Set type: drug perturbation
Association: gene-drug perturbation associations by differential expression of gene following drug perturbation
Measurement: gene expression by RNA-seq

Increased expression (100):
SLC12A2, EREG, PABPC1, ITGA6, UBC, LMO7, FAT1, SLC7A11, PTEN, BIRC6, AREG, EEF2, MUC6, P4HA1, SPTBN1, MDM2, KDM7A, NFAT5, PTBP3, CSNK1A1, SHROOM3, PTPRR, ITPR2, HSP90AB1, GOLGA4,
GDF15, EHF, OGA, ITPRID2, FOS, USP6NL, DSPP, EIF4A2, TRIM2, CSDE1, ANTXR2, DENND4C, TBC1D5, CDK19, GPRC5A, INSIG1, EZR, PLS1, SLK, DSCAM, TNFRSF21, EIF4B, ABHD2, NCOR1, USP34,
RNF145, RHPN2, TKT, PERP, EXOC1, ATP1B1, ZFAND3, NPM1, NEK7, BPTF, KDM2A, SET, UBAC2, WAPL, ARHGAP5, RNF43, GPCPD1, PLEKHA2, PDZD8, MTHFD2, ZFC3H1, AKAP9, BRWD1, KIF5B, ANKRD17,
TGFBR3, TAOK1, EMP1, EPS8, PHLDA1, CEP350, SRRM1, ZNF638, USO1, JMJD1C, ANXA1, ROCK2, RERE, SMG1, PCBP2, MON2, EPCAM, SOX9, UBR3, UBE2K, SNX13, YME1L1, PPARG, COG5, FOXO1

Decreased expression (100):
HSP90B1 HSPA5 TMSB10 GAPDH TPT1 RPS6 RPLP1 RPL35A RPS8 RPS19 MT2A GMDS NPSR1 RPL34 RPL36 ACTG1 VCL RPL23 NDRG1 RPL37A RPL12 FTH1 ONECUT3 RPL26 AGR2
RPL11 RPS12 LAMA4 RPS24 LOC112694756 RPL9 HSP90AA1 RPS27 P4HB RPS23 PDE4D RPS2 RPL13A CALR RPS29 RPL28 RPL31 RPS14 TPM4 ERO1A HERPUD1 RPL19 RPS20 SLC35F3 RPL17-C18orf32
PTMA RPL32 S100A10 CD55 RPS25 EXT1 FTL ZSWIM6 RPS21 RPLP2 AGAP1 IMMP2L KLF5 FHIT LPP RPS17 IER3 RPL35 MT1E RAD51B RPS11 YBX1 ISG15 MT1X FLNB
RPS16 RPS10 APBB2 RPL27 EGFR RPL30 ANXA2 GREB1L RPS4X DENND1A SLC2A1 PALLD MAML3 RPLP0 HMGB1 RAB1A RACK1 B2M RPL38 NALF1 HNRNPA2B1 RPL5 PKM SOX4 PTPRB
